# ICG-001

Organism: Homo sapiens
Source: Harmonizome dataset DeepCoverMOA Drug Mechanisms of Action
Set type: drug perturbation
Association: gene-small molecule associations by differential expression of gene following small molecule perturbation
Measurement: protein expression by mass spectrometry

High expression (99):
SLFN5, NIBAN1, PEX7, ARG2, UPP1, CLGN, DHRS2, RBCK1, PCK2, NRP1, GTPBP2, CADPS2, IFRD1, SLC7A11, PLEKHG1, KDM6B, GDF15, SEPHS2, VGF, TMOD2, ROBO3, ADIRF, MAP1B, ULBP1, PNPLA8,
IBTK, SYNE3, ARHGEF2, SLC1A4, PCDH1, SLC6A9, SLC38A2, AKNA, KLF4, ELL2, KIAA1191, S100A14, LARP6, HOXB9, NOL3, RIOK3, POLR2M, LRATD2, SLC44A2, TNFRSF10B, ITGA3, ADGRG1, SLC7A5, NIT1, SYTL1,
ALPK1, ESRP1, CBR1, LAMA5, MKNK2, TRIM16, ABCA13, TMEM59, PTPRF, L1RE1, ADGRF1, GPT2, PGPEP1, PLEK, MAP2, FTH1, PDCD4, ZNF460, TYMP, GRPEL2, GFPT1, KLK6, F2, RBPJL, CDH1,
RNF13, ITPKB, FLYWCH1, LAMC2, POLH, CCDC158, IGFBP5, SLC38A1, PLAU, STC2, HBA1, F5, TRIM2, FGB, SLC7A1, CTHRC1, LTBP3, HNRNPU, ICAM1, HINT2, AHNAK2, ERAP1, LGALS3, CDKN1B

Low expression (98):
ZMYND19, KMT2B, PRELID3B, KSR2, RAD51AP1, CCNB1, ADCY10, PCLAF, PSRC1, CDCA7, GMNN, FGFR4, TYMS, FAM199X, PIMREG, TK1, PTTG1, GTSE1, ANTKMT, CCNB2, TRAIP, CEP72, KLHL21, CDC6, CLU,
SUV39H1, EGFL7, UBE2T, AURKB, CDC20, TYRO3, CCNA2, HOXB7, ZRANB1, MED12L, NUSAP1, AMD1, SKP2, ANLN, LRR1, PPME1, EXO1, CENPM, RGN, LARGE2, SPDL1, PLK1, KCTD5, KIF20B, AURKA,
RND3, BUB1B, COA5, DLGAP5, CYB5D2, KIF20A, TEX15, RFWD3, RAD54B, UBE2S, LTO1, INCENP, GABARAPL2, ZNHIT3, BUB1, CLSPN, TOP2A, HSF2, SYTL3, TPX2, RAD52, FBXO5, TTK, PRR11, SCARA3,
POLR3H, SHQ1, DTL, DEDD, HMGCS1, AXIN2, FSIP2, PRELID1, ACD, RFLNB, MELK, SACK1D, SHCBP1, ARHGEF26, RAD51, MYBL2, FBXO44, AEBP2, CDC123, S100A5, NUFIP1, DUOX1, KIF22

Link: https://pubchem.ncbi.nlm.nih.gov/compound/11238147
